BRD-K02241673
Homo sapiens, Harmonizome dataset LINCS L1000 CMAP Chemical Perturbation Consensus Signatures

Set type: small molecule perturbation
Association: gene-small molecule associations by differential expression of gene following small molecule perturbation
Measurement: gene expression by L1000 assay

Increased expression (189):
DBP, ENDOD1, ANXA6, AQP4, PBX3, DOK4, PFDN6, RGS9, MAB21L2, TPX2, RAB14, DDX60, IFI30, LGALS3BP, CDC42EP4, HSDL2, ASAP3, MEIS1, HMHB1, CDR2L, HAND1, LRRN3, MAP4K2, POFUT1, HNRNPUL2,
TCAF1, CCDC28B, PRSS12, SLC25A23, SLC52A1, POU3F2, HES2, KIF1C, GRAP2, HLTF, AAMDC, GOLGA2P5, TM9SF4, NTM, TMOD1, SPAG8, COL4A3, ATP7A, PHOX2B, XAF1, XRCC3, TRIM31, CDH11, APAF1, PRPH,
PARVA, WNT5A, CLIP3, LILRA4, TENM4, KDM1A, DBH, BUB1, SAC3D1, TBC1D8B, TLR5, LMNB1, CCL27, SLAMF1, P2RX3, NACC2, CCDC6, RIMBP2, IFNGR1, PTCH1, HIGD2A, APC2, PRDM9, UBR5, TSPY1,
PPA1, LSM12, IFIT1, UNC119B, SSBP3, ILK, STK17B, SH3PXD2A, KLK15, B4GAT1, PIBF1, CYSLTR2, TSPAN12, RARRES2, PIP4K2B, PALLD, TRIAP1, CDCA3, SPTAN1, AGER, ILRUN, WNT7A, AKT2, STMN2, SMAD9,
FOXN3, SPEF1, ANKRD53, PRB3, ARL6IP5, SPTBN1, FAM193B, ITGB8, PURA, POLH, NFIX, MGAT3, ABCA3, SYT11, COL5A1, RNF31, IFI44, CDX2, CTSD, COL4A1, EFEMP1, PDE6G, ERCC2, NPR1, HOXB3,
SMARCA5, STARD7, FLT3LG, GALNT2, RFTN1, CEBPA, LY86, RNLS, HDHD3, PITPNM1, CEPT1, DMD, POMT1, GLP1R, MGAT4B, PSG4, GTF2F1, PRKCI, NRCAM, ITPR2, PNPLA6, KPNA3, DDX49, NNT, RHOBTB3,
RASSF7, PKNOX2, TLX2, SIGLEC8, CD99, CCL24, UBAC1, LIG1, TBX6, ANOS1, NDUFS8, DEPP1, APH1A, FOCAD, CD22, CHGB, PPARA, AK1, NSMF, PELP1, KIF2C, BAX, OSBPL3, NSG2, GRAMD2B,
CLNS1A, GSTA4, ABCD3, SULF1, DENND2B, XAB2, ONECUT2, TMEM131L, TRAK1, ATP1A3, LTA, ACTA2, TGIF2, ARHGDIA

Decreased expression (216):
MSRA, GRIN2B, COL4A6, ADGRA3, PIGB, ARSB, ARHGEF2, DMP1, SLC7A11, ODR4, STK32B, TNN, PI4K2A, TJAP1, ISG20, PHLDA1, CCT6B, GNPDA1, SLC22A6, STC1, GUF1, STC2, MCTP1, FOSL1, RFPL3,
SLC13A3, GTPBP2, PRDM1, TMEM268, RNF185, ZNF8, ROPN1B, SDF2L1, FMO1, ELF5, CHRDL1, BANP, RAB11FIP5, BAIAP2L2, IRX4, GOLGA6A, PIGL, PER2, PTGS2, DNAJB12, HAO2, PIK3R3, METTL1, PDE4C, PHLDA2,
MCM9, XBP1, PBLD, DDX10, USP29, LALBA, SFRP1, COL4A5, DUSP5, ALDH8A1, PHC2, ALOX12, OGN, METTL9, SEMA4A, B4GALNT1, ZFP69B, TMEM208, TCL1B, CADM3-AS1, AGO4, CADPS2, UGDH, CYP4F3, USP2,
MMP8, KERA, SLC5A2, GDF15, IL1A, UGT8, LRRC49, AQP2, TRIM44, TGFA, MARF1, TTC17, YWHAH-AS1, SMTN, KRABD4, NCK2, VEGFA, PLEKHG3, NFYC, DUSP4, VPS50, TMEM33, TRIP4, PUM3, SNAPC5,
ZNF143, LDLR, KIF5C, OMD, HNRNPDL, RGS20, STAMBP, TBC1D30, SHMT2, RPL37, KL, ETNK1, HSPA1A, CSGALNACT1, SLC16A4, GPATCH2, TIAM2, PROM1, BTG2-DT, CUBN, CYB5R2, CEACAM8, MANSC1, AREG, BTRC,
PPP4R3B, MEPE, ZNF804A, DERL2, MANF, PYROXD1, SLCO4C1, GNAT3, CDK17, SKIL, ZNF215, LONP2, TMEM39A, SLC13A1, MYOM2, METTL22, SCUBE2, AFF2, DGUOK, CAPN6, CLCC1, NOTCH2NLA, CNKSR2, TRIB3, MAP2K4,
INPP1, PTN, GPATCH2L, IL18RAP, SFI1, EGR2, GSAP, TUT7, PTH1R, ITGA10, IDI2-AS1, CACNA1A, DDIT4, DPP8, SLC5A12, PVT1, NRN1, BCL2L13, JMJD1C, QTRT2, TMEM258, ZNF770, OR11A1, CKAP4, FKBP11,
KCMF1, SEC61B, SOCS6, GLA, AACS, BMP5, HOMER1, APOD, CHMP3, NDUFB2-AS1, NIT2, MLPH, LYZL6, MPHOSPH8, UPK1A, LIF, ARL4A, TFF3, UPP1, XPOT, PYHIN1, FAM204A, CAMTA2, BRS3, APP,
EGR4, CYP27B1, SLTM, ZNF84, PROZ, KIR3DL1, APTX, PMFBP1, KRTAP5-8, BARX1, SNRPA1, SLC17A7, NETO2, TRIM27, BMP2K, RASAL2
